GSE150669 2 V 3 ROXADUSTAT MOUSE
Mus musculus, Enrichr library RummaGEO DrugPerturbations 2025

Study: GSE150669
Set type: genes differentially expressed after treatment with a drug or compound
Resource: https://rummageo.com/

Up-regulated or higher (1176):
Ptpn13, Ifitm10, Nopchap1, Abhd6, Eps8l2, Src, Sgms2, Sox4, Cadps2, Shroom2, Spaca7, Otud1, Cnot7, Dnaaf5, Gck, Map3k1, Slc25a34, Sim1, N4bp3, Dusp5, Sytl2, Prkaa2, Reep1, As3mt, Dnm3,
Spata13, Acer3, Kctd1, Tmem171, Epor, Ccn2, Vegfa, Pdlim4, Epha2, Slc12a2, Rassf6, Chst13, Ccser1, Sdk1, Lratd2, Zfp185, Nav2, Atg9b, Sult4a1, Hip1r, Fam174b, Zfp697, Hoxb2, Gatm, Pdgfb,
Bcam, Ogt, Atp9a, Anxa3, Slc7a5, Pard6b, Folr1, Pctp, Pdzk1ip1, Adamtsl3, Frem2, Nrcam, Slc6a18, Cdkl5, Nek4, Aldh1a2, Csrnp1, Lama1, Svop, Bnip3l, Tpd52, Wnt2, Tmem63b, Kdm4b, Stard10,
Hnf1b, Gnaz, Sp8, Ggt1, Ca9, Slc34a2, Smox, Foxj1, Fbxl2, Igsf5, Cd34, Ptprk, Skil, Klhl14, Clcn3, Wnt5a, Bmp6, Cd40, Ldha, Cdh13, Nedd4l, Txnrd1, Arhgef3, Prkx, Lrp2,
Tubb4a, Ndrg1, P4ha1, Nudt12, Alkbh5, Pgm1, Map3k11, Arhgef16, Ccdc39, Jmjd6, Jade2, Tbc1d9, Rnf32, Usp20, Ttll7, Mif, Dtnb, Slc35f3, Pxn, Trim7, Pnrc1, Fga, ADH1C, Apela, Bmp4,
Lpcat2, Blacat1, Rims2, Hoga1, Etv4, Serpina10, Proser2, Zbtb38, Fgf12, Pdk4, Acss3, Ampd3, Pyroxd1, Slc16a13, Cd14, Zkscan1, Armh4, Cacna1g, Stc2, Sel1l3, Myo5b, Hoxb9, C2cd4a, Pdxp, Aggf1,
Pgpep1, Tgif1, Nr3c2, Vdr, Mex3a, Gbe1, Bphl, Spns2, Sdc4, Fam184a, Irx2, Trabd2b, Nsd2, Ccp110, Tmem229a, Alg9, Minar2, Tom1l1, Kctd12, Dync2li1, Ivns1abp, Angpt1, Slc7a11, Trank1, Susd4,
Krt17, Dpp6, Lonrf3, Rpgrip1l, Rab20, Ralgapa2, Rap1gap, Trp53i11, Zbtb8b, Podxl, Map3k9, Adamts9, Eaf1, Unc119b, Tec, Tspan33, Fzd6, Lama5, Unc13b, Homer1, Bcl2, Cbx7, Dleu7, Tnfaip3, Chka,
Plcd4, Pdk1, Abcc4, Clmn, Pfkl, Acox1, Nabp1, Angptl4, Epn3, Sema7a, Inka2, Enpp4, Itgb4, H6pd, Elmod1, Acss2, Epcam, Ggt6, Ano1, Mapk4, Usp6nl, Tfrc, Rif1, Pcsk5, Igfbp5,
Las1l, Mia2, Sox8, Map3k21, Plin2, Acp6, Kif16b, Trib1, Fbxo7, Cep85, Id2, Kcnk5, Plekha7, Nt5e, Stk4, Sox11, Saxo2, Serinc2, Cds1, Tmem135, Fmn1, Flywch1, Ak4, Bst1, Ccdc148,
Cfap54, Slco3a1, Zfp608, Slc7a7, Glis3, Smim3, Rnf180, Plat, Pim3, Plppr3, Shroom3, Ptchd4, Clcn5, Slc6a19, Katnal2, Zdhhc13, Fam162a, Gclc, Cav2, Slc12a7, Tmem51, Itgav, Galc, Mgat4a, Abcc3,
Rbm38, Spint1, Dock8, Mpp2, Gdnf, Rora, Ank3, Hid1, Map3k5, Megf6, Kctd11, Sh3bp2, Cotl1, Slc40a1, Cth, Zswim6, Krt8, Kcnn2, Serpina6, Paqr5, Dio2, Rtkn, Tshz1, LOC728743, D5Ertd579e,
Net1, Nbeal2, Fndc3a, Sgcd, Krt18, Tmem176a, Lmo1, Bhlhe40, Cd55, Sack1g, Ccdc136, Gpt2, Srd5a1, Gpm6a, Cldn12, Ier3, Chrnb1, Rexo2, Armc9, Gc, Atp2b3, Slc7a3, Cpox, Slc25a13, Nsun3,
Mdm2, Fbxo44, Cdh4, Stard5, Unc13a, Pde7a, Agap1, Tmem178, Arvcf, Nwd2, Ankrd33b, Msi2, Slc17a3, Gpx3, Inpp5j, Usp10, Dcdc2a, Fsd1l, Tfec, Svip, Prxl2a, Glt1d1, Dync2h1, Slc25a30, Pygl,
Sec14l2, Trpm6, Dglucy, Acot12, Pafah1b3, Cnnm4, Hmgb3, Usp11, Pkhd1, Dab1, Sh3bgrl2, Ift122, Uhmk1, Mfap3l, Ntm, Sort1, Phyhipl, Pfkfb3, Hoxd8, Kansl1l, Serpine2, Itih1, Mmp9, Itgb8, Rb1,
Shb, Zpld1, Spns3, Cobl, Pnpo, Cdh16, Plxna2, Cbr1, Amigo1, Fgf1, Celsr2, Lgr4, Il17re, Mtmr11, Dhdh, Sephs2, Ehf, Herc3, Bcat1, Erbb3, Itga2, Gmpr, Spry1, Dmxl2, Klf5,
Map3k4, St8sia2, Ppl, B4galnt2, Arfgef3, Caprin2, Cttnbp2, Gxylt2, Lmnb2, Scx, Atp11a, Ghrl, Cp, Bin1, Bace2, Nfib, Igsf11, Sall1, Ucp2, Klc2, Mycbpap, P4ha2, Chdh, Casp8, Ehd4,
Zfp106, Rasa2, Ston2, Tfcp2l1, Stxbp6, Steap2, Plcxd1, Bicd1, Adgra1, Amot, Dyrk3, Masp1, Fgfr4, Mllt3, Arl15, Capn5, Gpr137b, Klhdc10, Adgrv1, Kcp, Dbndd1, Mrs2, Stk38l, Acsl1, Mbp,
Dkk3, Slc4a4, Sinhcaf, Samd9l, Wwc1, Ezr, Dusp8, Enpep, Esam, Usp54, Trps1, Lrrc75b, Itpr1, Smtnl2, Aftph, Cubn, Dixdc1, Dst, Mt3, Sowahb, Rnf152, Sox9, Slc22a23, Lsr, Slc22a5,
Moxd1, Cda, Ppp1r3b, Ctxnd1, Higd1a, Rab6b, Abcc1, Tmem59l, Gsr, Aldh5a1, Naa35, Rest, Ddah1, Tmpo, Jun, Susd1, Slc25a21, Sema3c, Sorbs2, Prkab1, Samd10, Rdh10, Zfp239, Odaph, Narf,
Agrn, Atp2b4, Fosl1, Chic1, Slc2a1, Hap1, Ugcg, Nsun2, Arc, Miga1, Rhobtb1, Erc2, Hoxb8, Fzd3, Kif12, Ss18l1, Gprc5a, Polr1b, Chmp4c, Ankrd45, Dcaf11, Prkg2, Tpi1, Il34, Celsr1,
Il13ra1, Dapk1, Arhgap22, Tmem231, Wwox, Bbs1, Fbf1, Morn4, Cep126, Lfng, Plekhb2, KIAA1614, Lhx9, Lrrc8b, Rfk, Cadm1, Clrn3, Tafa5, Sike1, Slc20a1, Cyp26a1, Ptprt, KIAA1958, Upp1, Cryz,
Cyfip2, Efna1, Dnai4, Eya2, Cldn1, Prelid2, Ssh3, Dusp14, Klc3, Nfkb1, Pxdc1, Ccdc50, Asb5, Bnip3, Itga6, Shank2, Ca2, Sigirr, Chd9, Wdpcp, AU040320, Hk2, Tbl1xr1, Strbp, Ddit4l,
Ptbp3, Phc2, Exoc6, Galnt3, Klhl32, Cldn4, Prom1, Aox1, Psd4, Acsl4, Slc25a25, Gpr137c, Crybg1, Myo18a, Ralgps1, Mgarp, Tcim, Aldoa, Ddi1, Adm, Polb, Rap1gap2, Atf3, Ero1a, Arhgef4,
Itga3, Ube2ql1, Malrd1, Mipol1, Il17rd, Gprc5c, Kcnj16, Cbs, Cfi, Ly6e, Zscan21, Nadk2, Tmem82, Sestd1, Kbtbd11, Afdn, Myo5c, Ntn4, Il17rb, Zfp536, Socs7, Septin4, Klf11, Cox4i2, Plekhm3,
Thumpd3, Bcl7a, Dmxl1, Grhpr, Il7, Npl, Pgd, Plekhh1, Enc1, Cfap69, Ezh1, Oxr1, Oxtr, Gpr35, St14, Rhpn1, Socs2, Map3k14, Krt7, Ctnnal1, Ahcyl2, Dll4, Smad7, Pik3cb, Kcnma1,
L1cam, Mboat2, Wfdc8, Tshz2, Dtna, Sox6, Plekhh2, Cib2, Cxadr, Samd12, Cpm, Prrg4, Marchf9, Krt19, ZNF660, Fam199x, Adgrg2, Arhgap28, Pkp1, Dalrd3, Ubxn10, Frmd4b, Spata24, Slc35g1, Krt20,
Ddo, Itgb3, Elovl7, Mtor, Pcgf6, Msra, Trp53bp1, Pak6, Sema4a, Phgdh, Ric3, Ppp1r26, Pamr1, Ppm1j, Apcdd1, Enah, Mettl26, Gcnt2, Syt12, Nrg1, Cdh6, Cfap70, Odc1, Arl4c, Tnfsf9,
Nuak2, Eml5, Acsbg1, Acly, Robo2, Hcn4, Pla2g7, Csmd1, Tmem100, Cd2ap, Pkia, Gopc, Slc38a6, St8sia1, Cyp4b1, Rabggta, Hoxb6, Nrp1, Ndrg2, Synrg, Patj, Fam107b, Arhgap42, Amt, Nebl,
Tinag, Ntn1, Adgra3, Kcnc2, Kif21a, Abra, Rorc, Gdf15, Syt5, Ubash3b, Pkm, Atp7b, Matcap2, Syt14, Gcnt4, F2rl1, Trappc6a, Pkp4, KIAA1217, Cttnbp2nl, Nfkbiz, Papln, Slc38a3, Skap1, Ubxn2b,
Fut9, Col10a1, Map2k6, Mims1, Sema6a, Ush1c, Arhgef28, Lrriq1, Stxbp2, Camsap3, Arhgef5, Pgam1, Mctp2, Cited2, Jund, Sltm, Pm20d1, Gramd1c, Osgin1, Gnai1, Ift56, Gpr87, Tnc, Bche, Tbc1d4,
Snx18, Pou3f3, Areg, Ajuba, Wnt11, Aldoc, Cdcp1, Fndc4, Fst, Usp43, Mtmr10, Slc4a11, Hycc2, Ca5b, Slco5a1, Slc37a4, Als2cl, Dusp16, Lrrc8d, Gclm, Slco2a1, Dnhd1, Shtn1, Sgms1, Chd7,
Ldhb, Wdr72, Epb41, Gria1, Crisp1, Ncald, Ccdc85a, Slc9a2, Hmgcll1, Sema5a, Sh3tc1, Misp, Oplah, Uxs1, Vldlr, Rab3ip, Pnpla6, Zbtb43, Inava, Ugt8a, Lepr, Mapk13, Macir, Entrep2, Fam135a,
Ppp4r4, Slc16a2, Pip5k1b, Rgs11, Col18a1, Adamts1, Rcor2, Rnd1, Mxi1, Sema4d, Aldh1a3, Slc16a3, Dspp, Osbpl3, Cdh2, Cd82, Tdrd9, Golm2, Clybl, Noct, Edn1, Tjp2, Hsd17b2, Kcnh8, Epha7,
Syt13, Igsf9, Akr1e1, Tnfrsf21, Msh3, Spata7, Nipal3, Map3k7cl, Pkp2, Rps6ka1, Nup210, Ptprj, Gys1, Pex11a, Klhdc7a, Rab11fip5, Gpr50, Clcf1, Kcnh1, Dusp6, Mtcl1, Cep97, Ccdc88c, Kirrel3, Abcc2,
Ptpn4, Npnt, Fnbp1l, Kank3, Nqo1, Agl, Itpk1, Pcyt1b, Card10, Syne2, Slc16a11, Elfn1, Cxxc5, Jag1, Uap1, Hnf4a, Vav3, Map7, Hdac6, Cldn2, Rhob, Atp6v0e2, Aldh1l2, Akap9, Hgfac,
Gss, Akap12, Arhgap26, Hilpda, Slc22a4, ZNF23, Hoxb7, Lrrn1, Tkt, Dlec1, Tmem35a, Mtcl3, Bicc1, Tarbp1, Steap1, Dennd3, Rassf7, Amn, Ca12, Slc6a6, Glul, Slc2a3, Chd5, Usp53, Aqp1,
Aif1l, Tmem176b, Retreg1, Ppp2r3a, Kcnab2, Ptger4, Bend5, Iars1, Prkcz, Kif3c, Slc16a12, Cpn1, Cd24a, Sypl2, Chac1, Plekhb1, Ripor2, Megf10, Ripk4, Mettl27, Pcsk9, Acp3, Aplp1, Nipsnap1, Rhbdl2,
Nkx2-3, Fhod3, Itgb6, Ddit4, Foxo3, Inpp5f, Grb7, Maff, Slc30a9, ZNF3, Clu, Znrf3, Irx5, Tmem170b, Col4a3, Mthfd1l, Tmem252, Fam120c, Erbb4, St8sia6, Tnfsf15, Mip, Cachd1, Pax8, Gjb1,
Tshr, Prex2, Cytip, Adgrg1, Adgrg6, Eid3, Pgk1, Dclk3, Lgr6, Ccdc141, Crb3, Elf3, Mindy4, Col4a4, Dact2, Spsb4, Hmga1, Hmox1, Adgrb2, Hdac11, Map2k1, Asrgl1, Ankrd1, Gper1, Sh3tc2,
Amotl2, Pdgfc, Lingo2, Rcan2, Arap2, Acad11, Cldn3, Txnrd3, Lin7c, Siah2, Ldhd, Cntf, Klhl1, Slc16a10, Hsph1, Zbtb18, Eva1a, Pgcka1, Ncoa7, Camk2n1, Anln, Vdac1, Rasl12, Klhdc8a, Spp1,
Parm1, Rtl6, Echdc3, Scn5a, Stc1, Atp1a1, Nes, Egln3, Dusp10, Ift57, Psd3, Plaur, Wfdc2, Tspan8, Tsc22d1, Plch1, Pklr, Ipo8, Smad3, Veph1, Rida, Patz1, Rbm47, Llgl2, Trim16,
Sms, Cyld, Pgap6, Polr3g, Arhgef37, Coxfa4l2, Ppp1r9a, Errfi1, Bbx, Dipk1a, Dhx32, Pigq, Neurl4, Proc, Rasgrf2, Pitpnc1, Taldo1, Inhba, Hr, Irf6, Plscr2, Epm2a, Ccdc57, Sh3d19, Scin,
Kcnc3, Creb5, Golt1a, Gldc, Prob1, Fermt1, Epb41l5, Perp, Pdgfd, Prr15, Serpine1, Hoxa10, Hacd3, Shroom4, Me1, Hkdc1, Wnt7b, Rdh12, Ugdh, P3h2, Cfap96, Rragb, Lif, Cftr, Flt4,
Gapdh, Foxc1, Lamb3, Cish, Nlrp10, Tagln2, Tafa2, Wsb1, Atp1b1, Zswim5, Ptpn3, Nt5c3, Ankrd37, Ppp2r5b, Nr1h4, Nmnat3, Axin2, Hbegf, KIAA1755, Cyp24a1, Hspa4l, Fbxo40, Spag5, Kif5c, G6pdx,
Kcnk12, Ypel2, Irx1, Prkca, Mme, Rtl5, Pfkp, Pold3, Lrp8, Rnf217, Myo6, Bsg, Prodh, Wnk3, Cstf2, Ubl3, Syt2, Daam1, Med12l, Cfap47, Sbk1, Golm1, Dnajc22, Pgf, Map9,
Fgd3, Mfsd6, Irx3, Lad1, Prkci, Dennd11, Rarres2, Lrba, Clstn2, Kcnk1, Dcun1d4, Abca2, Hook1, Pitpnm3, Plxnb1, Cystm1, Pmaip1, Sema3f, Egln1, ZNF292, Pcbd1, St6gal1, Tnnt2, Fmnl1, Cpd,
Eif2ak3

Down-regulated or lower (1254):
Pcdh9, Tnfrsf1a, Cyth3, Glipr1, Ppp1r12b, Trafd1, Fmod, Tpm2, Acaca, Adam9, Abhd4, Tspan2, Kif26b, Adora2b, Svep1, Serpinf1, Nid2, Nynrin, Ptpn9, Adam22, Itpripl2, Rassf2, Myo5a, Ptpn11, Amdhd2,
Neo1, Enpp1, Mpp1, Prickle1, Dip2a, Chrd, Hgf, Phactr1, Snx33, Epha3, ZNF280B, Rasl11a, Lpar1, Ube2l6, Ap2a2, Ptgfr, Lrp3, Pde3a, Nid1, Rab15, Pla2g15, Klhl29, Lgi2, Zeb2, Arap1,
Cpt1a, Ndrg4, Dstn, Ptp4a3, Synpo2, Hdgfl3, B3glct, Cltc, Ppef1, P3h3, Trpc4ap, Dnajc13, Arhgef10, Tmem196, Ang, Lox, Fam20c, Inka1, Fcgrt, Gng10, Scap, Lbp, Wtip, Tbx18, Epb41l2,
Sned1, Antxr1, Eno2, Golga2, Gpr39, Col8a1, Scn1b, Dse, Pik3r1, Atp6v1h, Fkbp14, Fam13c, Dkk2, Thy1, Nr2f1, Cygb, Ebf1, Slc6a7, Heg1, Cspg4, Galnt12, Cdc42ep2, Asic3, Acap2, Lpl,
Efemp2, Hebp1, Crtap, Ltbr, Col4a1, Dsel, Gpx7, Olfml3, Eml4, Adamtsl5, Aurkaip1, Cers4, Pitrm1, Rab31, Aff3, Fbln7, Smoc2, ZNF25, Fam114a1, Fgf2, Sphk1, Lifr, Lzts2, Itga8, Bmper,
Ly86, Prkar2a, Mst1r, Gpr176, Hmcn1, Acap3, Parp14, Epb41l3, Ccdc68, Gpnmb, Fabp4, Mycbp2, Ssbp2, Irf1, Ebf4, Cald1, Il17ra, Cd302, Col15a1, Bmpr1b, Man2b1, Gng2, Hecw2, Ehd2, Slc66a3,
Id4, Cdc42ep5, Stmp1, Heatr5a, Fam110b, Vegfd, Sox5, Star, Arhgap1, Impact, Pabpc4l, Kcne4, Rpl4, Htatip2, Itsn1, Mrgprf, Fat4, Cacna2d1, Sec31a, Cdc42ep3, Fabp3, Boc, Htra4, Cdhr1, Cap2,
Col5a2, Cybb, Pabpc4, Flcn, Ppp1r3a, Ass1, Hipk3, Ecrg4, Plpp3, Esm1, Pik3r3, Clmp, Hvcn1, Camkk2, Fam111a, Tbxa2r, Chst14, Syk, Ldlr, Sipa1l2, Ankrd28, Clcn7, Gpr153, Tmem263, Plcg1,
Pja2, Epn2, Zfp655, Plekho2, Arhgef10l, Plpp1, Stat1, Poglut3, Atp10a, Sc5d, Pknox2, Cdc42ep4, Stab1, Ikbip, Prkg1, Mbd1, Olr1, Lrch2, Tent2, Sdc2, Specc1, Cept1, Stxbp5, Gda, Ptprq,
Sgpp1, Wdfy2, Fam124a, Vdac2, Kalrn, Mapk12, Abi1, Stat3, Dtnbp1, Tjp1, Rab32, KIAA0930, Rnf144a, Kidins220, Tnfsf8, Garre1, Pcdhb14, Pir, Rex1bd, Rarg, Fer, Ism1, Adamts2, Map3k8, Cd276,
Snrk, Gsn, Col14a1, Psmb8, Adam19, Emp1, Adam12, Nexn, Pakap, Rps15, Pid1, Bst2, Palm, Esr1, Cd248, Dtx4, Gnas, Ldb3, Gla, IFI27L2, Sparcl1, Pltp, Eef1g, Pdlim2, Lgalsl,
Pnldc1, Numbl, Klf9, Shc1, Dcbld2, Clec7a, Add3, Pla2g4a, Mrc1, Plxna4, Ppm1m, Rnf213, Sgce, Abca9, Gabre, Msrb3, Tpst1, Col16a1, Zbtb7c, Twist2, Sh3bp5, Mindy2, Ripk3, Pheta2, Smc4,
Mgam, Folh1, Enpp2, Igfbp3, Jph2, Itga9, Inpp5a, Zbtb46, Gngt2, Usp18, Pip4k2a, Sntg1, Arhgap6, Coro1b, Sting1, Foxn2, Ltc4s, Hmgcs1, Iscu, Tmsb4x, Rbp1, Mitf, Akt1, Resf1, Erap1,
Foxs1, Cdkn1c, Adamtsl1, Arfgef2, Zfpm2, Slc22a17, Eef2, Rnasel, Obsl1, Postn, Fam131a, Mgll, Timp3, Eif4b, Gsdme, Nell2, Swap70, Trpv2, Efemp1, Cavin3, Ptch2, Nbl1, Pdgfrb, Fkbp1a, Rcn1,
Atad2, Ehbp1, C1qtnf6, Idi1, Chpf, Efs, Cd36, Actg2, Slc16a9, Pcbp4, Matn2, Mapk8ip1, Fli1, Pim1, Sulf1, Il1r1, Hoxc6, Shank3, Mfap4, C1qb, Tnxb, Klhl13, Atp8b2, Dhrs3, Myo1c,
Dclk1, Ccne1, Marco, Itga11, Arfgap1, Pnp, Cyp7b1, Hs6st2, Atxn10, Tcf7l2, Sh3bgrl, Npr1, Slc43a1, Eif4g1, Pcyt1a, Slc61a1, Qsox1, Mertk, Selenon, Ror2, Ror1, Slc8a1, Slit2, Gsdmd, Tapbp, Nab2,
Gpr146, Esyt1, B2m, Macf1, Metrnl, Inhbb, Nsg1, Cemip, Pik3r5, Rnase4, Adra1d, Tmem87b, Rnf19b, Sertad4, Socs3, Ccl2, Cpz, Dmd, Tmed1, Pusl1, Gsto1, Colgalt1, Gucy1a1, F11r, Gas1,
Apba1, Wipi1, Oxct1, Crip1, Selenow, Sar1a, Cpxm2, Ak5, Tmem45a, Mical1, Rbfox2, Fmr1, Steap3, Slc44a2, Tbrg1, B4galt1, Pcyt2, Hcls1, Grb14, Mgat3, Lum, Fbln2, Lman1, C1qtnf12, Emcn,
Aacs, Snx12, Palld, Kdelr2, Adam23, Hexa, Calhm2, Tmem106a, Ksr1, Itprid2, Cnot12, Rragc, Ogn, Xdh, Sord, Sec24d, Il6st, Cxcl16, Txndc5, Dpt, Azin2, Ccdc152, Atp6v0d1, Bhlhe22, Copz2, Gprc5b,
Gng8, Pals2, Galnt17, Ipo4, Emp3, E2f6, Ifi30, Dnm1, Tent5b, Dock9, Ncoa4, Luzp1, Pcdhga4, B3galt1, Prss23, Elmo1, Flot2, Nnmt, Klhl5, Shc2, Klf15, Klf4, Pdia3, Kctd20, Lipa,
Clip2, Rhoq, Il4ra, Stat6, Anxa1, Mpdz, Hoxc8, Galnt2, Spsb2, Gas7, Ppic, Rab7b, Fbxo32, Arpc1b, Slc1a6, Oaf, Gas6, Cd53, Atp2b1, Magi3, Izumo4, Uba7, Pdia5, Trpm7, S1pr3,
Col11a1, Adcy7, Col4a5, Tmem156, Gask1b, Rxra, Ddr2, Stat2, Snx8, Cerk, Cavin2, Rab3il1, Thbs2, Slc38a2, Htr2a, Pde1a, Gjd3, Spry2, Hspa12b, Tgfbr3, Meis1, Stam2, Dysf, Gamt, Abcg2,
Naga, Mef2c, Ccn4, Jam3, Actg1, Gaa, Map6, Fez1, Layn, Fdft1, Angpt2, Gusb, Gnpda1, Lix1l, Gng12, Col4a2, Igf2bp3, Sqle, Hivep2, Ogfr, Nacad, Nedd4, Myadm, Cacng7, Rock1,
Sptbn1, Pgrmc2, Zbtb47, Adamts4, Ptgs1, Fbn1, Prelp, Cd5l, Kctd10, Angptl2, Sirpa, Dpysl3, Pcolce2, Pbx3, Cped1, Znhit6, Lamp2, Gyg1, Scn7a, Spag9, Eif4e2, Spta1, Mthfr, Hdlbp, Apol6,
Snai1, Adamts7, Asb10, Fkbp10, Tnfaip2, Dyrk2, Kdelr3, Tmeff1, Eml1, Tll1, Atp8b1, Rap1b, Col6a2, Myo1b, Armcx4, Fap, Slc8b1, Pcdhgc3, Tbc1d20, Tnfsf11, Tenm3, Rerg, P3h1, Tbx15, Jam2,
Grb10, Mlana, Agtr2, Tyrobp, Pmp22, Renbp, Mfap2, Gulp1, Pear1, Adam10, Mmp17, Thra, Cyp20a1, Cxcl12, Cdr2l, Pcdh10, Adamts15, Zdhhc2, Slc7a2, Rgs10, Vgll3, Zfta, Shox2, Pros1, Fndc3b,
Tmem39a, Fstl1, Strn, Dact3, Ednra, Tanc1, Ap3d1, Naalad2, Acyp2, P2rx4, Cdk16, Creg1, Fam110c, Atl3, Ctsz, Dmpk, Dnpep, Slc2a13, Lgals1, Vsir, Dpep1, Map2, Hdac6, Tmem47, Rbms1,
Pdgfrl, Mxd4, Dlg1, Mxra8, Niban2, Cast, Reck, Cul7, Dnai2, Prkab2, Cldn15, Fes, Rftn2, Acta2, Setbp1, C1qa, Rps28, Svil, Lrch1, Syne1, Tmem119, Isg15, Anapc1, Plac9, Rpp25,
Camk2d, Lgals9, Hs2st1, Thbs3, Apbb2, Rftn1, Tfpi2, Mmd, Mtss1, Rasa3, Il6ra, Brinp3, Il6, Mcam, Kcnt2, Pdzrn3, Mroh1, Pcolce, Pkdcc, Myl9, Adamts6, Acvrl1, Ptpra, Tbc1d17, Selenom,
Piezo2, Ptprf, Slc43a3, Thbd, B3galnt1, Fkbp5, Rab29, Brip1, Nt5dc2, Ahnak2, Scrn1, Tnfrsf1b, Fzd2, Mettl24, Crispld2, Id3, Akt2, Tlr4, Elf2, Calcrl, Dpp7, Bgn, Adamts5, Maged2, St3gal5,
Pi15, Cfp, Igf1, Maoa, Galnt10, Vcan, Slc6a8, Cavin1, Loxl4, Ssc5d, Gabra3, Aig1, Adam33, Slc4a2, Snx9, Septin8, Rrm1, Cpxm1, Mlkl, Niban1, Cln5, Fbxo17, Lrrc75a, Fmo3, F2r,
Fmo2, Klc1, Runx1t1, Tmem86a, Vax2, Ptn, Serpinh1, Smoc1, Rpl3, S100b, Zcchc24, Tmem150a, Itgbl1, Csgalnact1, Adamts12, Ifi35, Pcdh7, Col24a1, Tamalin, Eva1b, Ltbp1, Dcn, Abca1, Cmtm3, Chst12,
Abcc5, Tmem97, Lama2, Myo10, Rhoj, Marcks, Pparg, Slc38a10, Ppp1r3d, Fgfr2, B4galt5, Mmp27, Irak3, Pgr, Dock2, Galnt18, Armcx2, Plagl1, Septin9, Pip4p1, Ctsk, Mgp, Flrt2, Idh1, Arhgap31,
Nfatc4, Fkbp9, Dnm2, Slc44a1, Loxl1, Sp100, Parp8, Lima1, Ttc39b, Nkain4, Twist1, Chpf2, Ank2, Aebp1, Man2a1, Ddah2, Adgre1, Gfpt2, Slc40a1, Myh11, Ifih1, Rsu1, Htra1, Hhipl1, Adcyap1r1,
Slc45a3, Cnn2, Hhat, Agtpbp1, Slc24a3, Fbxl7, Trem2, Fam180a, Sntb2, Septin2, Gucy1b1, Samd5, Mmp2, Tmbim1, Laptm5, Ube2r2, Pawr, Serf2, Mfap5, Arsa, Adarb1, Flot1, Adam8, Calu, Fzd7,
Parp12, Chst11, Osbpl1a, Hspb7, Large1, Lgals3bp, Grem2, Arf4, Pappa, C1qtnf2, Fam174c, Tmed3, Arhgef6, Zfp346, Limch1, Nod1, Limk2, Usp25, Itgb5, Pik3cd, Colec12, Gata6, Ccn3, Aspn, Fads1,
Sh3glb1, Mmp14, Ahnak, Jade1, Xaf1, Sec14l1, Ephb2, Fkbp11, Raph1, Elovl1, Cdk14, Ccn5, Gpr88, Specc1l, C1qtnf1, Zfp36, Il11ra1, Pcdh11x, Vps26a, Sync, CYP2F1, Peds1, G2e3, Fnip1, Prrx1,
Sh3gl1, Col6a1, Ccdc102a, Man1a, Mcoln1, Lbh, Gypc, Rcor3, Parva, Fmo1, Nxn, Plcl2, Ecscr, Lamp1, MMP23B, Tmtc3, Gba1, Gga2, Slc1a5, Rgl1, Ust, Mmp19, Fjx1, Nrp2, Map3k3,
Tap1, Sun2, Dact1, Pde7b, Hspa12a, Srpx, Foxp1, Sdc1, Tcea3, Snta1, Mras, Gdpd2, Pkd1, Paqr4, 6430548M08Rik, Dennd4a, B3gnt9, Tgfb2, Map1lc3b, Eef2k, Six1, Igdcc4, Hic1, Rai14, Rgs2,
Fbln5, Cdon, Adgra2, Igfbp6, P4ha3, Sfrp1, Armcx3, Nectin2, Tsc22d3, Rps6kb1, Actb, Grn, Vcl, Rassf8, Fbln1, Sytl5, Plce1, Hspb8, Ckap4, Sema3a, Tmem140, Dtx3l, Cdkn1b, Ctsb, Eif4e3,
Pcdh18, Adissp, Cyp1b1, Vcam1, Nkain3, Cd109, Mfsd11, Tacc1, Vamp5, Csgalnact2, Gbx2, S1pr2, Aoc3, Mdfic, Ggta1, Foxp2, Eya4, Sema3d, Rasa4, Mxra7, Txnip, Ccdc3, Papss2, Itgb1bp1, Pcdhb15,
Bmpr1a, Stard9, Ch25h, Ankrd44, Kcnab1, Srpra, Slc18a1, WASHC2C, Fbn2, Sulf2, Lrfn4, Fdps, Angpt4, Tgfbi, Prune2, Rcn3, Mtch1, Rps6ka4, Ehbp1l1, Pld3, C1qtnf5, Socs5, Man2a2, Tspan4, Lmod1,
Ms4a7, Esyt2, Cmya5, Islr, Abtb2, Fnip2, Sfrp2, Pofut1, Ptprz1, Kdelr1, Fzd1, Gns, Arnt, Fxyd5, Sgsh, Mvd, Gria4, Atp6v0d2, Npc1, Mprip, Cd63, Gmnn, Tyro3, Rab27b, Pls3,
Plscr4, Il27ra, Por, Csrp1, Cd84, Npc2, Irf9, Insig1, Podn, Avpr1a, Rrbp1, Ptprc, Scara3, Larp6, Ddb1, Dvl2, Chfr, Tmigd3, Nckap1, Vash2, Rab30, Glt8d2, Slk, Col5a3, Vav2,
Lamc1, Appl2, Tcirg1, Nek6, Pofut2, Map4k4, Pdgfra, Ankrd12, Sncg, Apoe, Adk, Rps20, Sh3pxd2a, Arsi, Slc66a2, Gjc2, Hif1a, Aida, Flt1, Rigi, Pla2r1, Ggt5, Gab2, Npr3, Col5a1,
Pygb, Pdlim5, Slit3, Myh10, Rbms3, Olfml2b, Entpd2, Washc5, Plin4, Igf2r, Mcm6, Tle4, Gipc3, Adgrl2, Uap1l1, Glipr2, Frzb, Selenop, Sec23ip, Prnp, Col1a2, Nptn, Zfp521, Col12a1, A4galt,
Rab1a, Mvk, Ttc19, Copz1, Epyc, Tbkbp1, Adgrd1, Irf7, Larp1b, H6pd, Camk1, Baiap2, Trnp1, Scpep1, Il1rapl1, Nr4a1, Adamts10, Rspo3, Disp1, Gucy1a2, Man1c1, Nup93, Osbpl5, Slc11a1, Sidt2,
Fkbp7, Gpsm2, Nhs, Armcx1, Abi3bp, Sod3, Cd80, Zeb1, Mmp11, Amotl1, Tvp23a, Sptan1, Grk5, Fdxr, Agfg2, Havcr2, Leprot, Arhgap10, Sparc, Rps6kc1, Adcy1, Wee1, Scarb2, Dnajc1, C3ar1,
C1qc, Asap3, Lrrn4cl, Npy1r, Tprg1l, Adcy4, Hook3, Irag1, Parp3, Ctsa, Copg1, Arhgdib, ZNF791, Osmr, Fgf14, Ephb3, Celf2, Dock11, Plekhf1, Pcdhgb1, Synj2, Fam234a, Timp2, Stx2, S100a4,
Nln, Ppfia1, Ncoa3, C1rl, Emilin1, Ctss, Stbd1, Col3a1, Ace, Lyst, Rtl1, Crybg3, Igsf3, Ptgis, Ctdsp2, Col6a3, Arfgap3, Pon3, Mrc2, Hs1bp3, Gnptab, Cfh, Tbc1d2b, Marveld1, Camk2g,
Arhgef25, Il1rl2
